Gene set: BA-46-RB17_0.1uM
Species: Homo sapiens
Database: Harmonizome dataset NIBR DRUG-seq U2OS MoA Box Gene Expression Profiles
Description: Dose=0.1uM, GPR4 antagonist 1, GPR4 antagonist;G Protein-Coupled Receptor GPR4 Antagonists targeting GPR4, HRH3 (Novartis, 57970302)
Link: https://pubchem.ncbi.nlm.nih.gov/compound/57970302
Set type: drug perturbation
Association: gene-drug perturbation associations by differential expression of gene following drug perturbation
Measurement: gene expression by RNA-seq

Increased expression (27):
- RPL28 (ribosomal protein L28)
- RPS24 (ribosomal protein S24)
- MYL2 (myosin light chain 2)
- CALR (calreticulin)
- FAU (FAU ubiquitin like and ribosomal protein S30 fusion)
- NDUFA11 (NADH:ubiquinone oxidoreductase subunit A11)
- GSTP1 (glutathione S-transferase pi 1)
- PPDPF (pancreatic progenitor cell differentiation and proliferation factor)
- RPS15 (ribosomal protein S15)
- C19orf33 (chromosome 19 open reading frame 33)
- RPL18A (ribosomal protein L18a)
- S100A6 (S100 calcium binding protein A6)
- SNRPD2 (small nuclear ribonucleoprotein D2 polypeptide)
- RPLP2 (ribosomal protein lateral stalk subunit P2)
- COX8A (cytochrome c oxidase subunit 8A)
- RPL13A (ribosomal protein L13a)
- RPL19 (ribosomal protein L19)
- RPLP0 (ribosomal protein lateral stalk subunit P0)
- RPS18 (ribosomal protein S18)
- TRIM48 (tripartite motif containing 48)
- RPS19 (ribosomal protein S19)
- RPLP1 (ribosomal protein lateral stalk subunit P1)
- S100A2 (S100 calcium binding protein A2)
- RPS27 (ribosomal protein S27)
- NDUFAF8 (NADH:ubiquinone oxidoreductase complex assembly factor 8)
- SERP1 (stress associated endoplasmic reticulum protein 1)
- RNF181 (ring finger protein 181)

Decreased expression (1):
APEX1
